Gene set: Tongue Carcinomas 4-Nitroquinoline 1-Oxide GSE54246 1
Species: Mus musculus
Database: Enrichr library RNAseq Automatic GEO Signatures Mouse
Study: GSE54246
Set type: genes differentially expressed between conditions of a GEO RNA-seq study

Up-regulated or higher (250):
Mybpc1, Prkaa2, Dusp18, Myf6, Asb14, Rbm24, Tln2, Kcna7, Arhgap10, Fermt2, Adamtsl5, Lrrc2, Pde4dip, Dnajc27, Aldh6a1, Erbb4, Slc49a4, Slc38a3, Adhfe1, Ptprm, Shisa2, Fbxo40, Abca8b, Ugp2, Klhl7,
Aox1, Alpk3, Slco5a1, Adcy2, Abcg2, Ctxn3, Prkaca, Abra, Kif1c, Gm13340, Jam2, Rusc2, Ivd, Lmod2, Amot, Cpt1b, Trp53inp2, Folr2, Mamdc2, Tmem64, Myo18b, Kcna5, Slc25a23, Tspan7, Akap6,
Cmya5, Zcchc24, Srl, Steap3, Abcb1a, Tcp11l2, Myot, Tnfrsf19, Fgf13, Nrap, Rorc, Tmem25, Cdnf, Mlip, Naalad2, Fundc2, mt-Nd2, Obscn, D5Ertd579e, Neurl1a, Nr1d2, Tppp, Esrrg, Pcolce2, Gyg1,
Synpo2, Alpk2, Lrrc39, Slc8a3, Fbxl16, Extl1, Fibin, Kcnc1, Pnpla7, Gnpat, Myom2, Inppl1, Rmnd5a, Coro6, Ivns1abp, Adgre5, Sptb, Adamtsl4, Agl, Mitf, Mavs, Rasgrp3, Tmem182, Lrrn4cl, Enpp4,
Sirt3, Dnajc28, Dhrs11, Cbx7, Jph1, Prkab2, Cand2, Txndc16, Nipsnap2, Ank, Nr3c2, Dbp, Ccng1, Scn4b, Hmcn2, Flnc, Ppp1r12b, Mpdz, Ppargc1a, Rhoq, Klhl23, Slc20a2, Wipf3, Wnk2, Gbe1,
Slc25a12, Cap2, Usp2, Cpeb3, Acad12, Mylk4, Osbpl6, Xirp1, Gpr146, Mef2c, Itsn1, Kat2b, Fhl1, Ppm1l, Slc40a1, Tmtc1, Perm1, Eid2b, Synm, Scn4a, Klhl33, B3galt1, Ednrb, Card19, A930018M24Rik,
Ppip5k1, Mypn, Uqcrc2, Scrn3, Rps6ka2, Ogdh, Nos1, Slc2a4, Ddo, Tmem106b, Ric8b, mt-Cytb, Coq5, Golga4, Spock2, Pygo1, Dnaja4, Dennd4b, Drc8, Armcx3, Zfp703, Entpd2, Abcb4, Ccdc85a, Nnt,
Sbk2, Cfl2, Nqo2, Pcyt1a, Fam13a, Stau2, Cog6, mt-Nd6, Castor2, Txlnb, Abcd2, Lrrc20, Narf, Lrp3, Epdr1, Aco2, Sec31b, Limch1, Rragd, Asb15, Cnst, Xirp2, Hspb6, Trip10, Dok7,
Usp13, Myoz2, Igfbp5, Repin1, Enpp2, Ano5, Phkb, Retreg1, Abcc9, Ppp1r3a, Igdcc4, Dlat, Adss1, Ankrd33b, Eya1, Ulk2, Frem2, Ghr, Sspn, Phka1, Stim1, Fech, Phtf2, Arhgef6, Gucd1,
Smco1, Myoz3, Wfs1, Clic5, Mturn, Ltbp4, Gpcpd1, Tmcc2, Cped1, Glt8d2, Pde7b, Lpin1, Cacna1s, Gabrg2, Dbt, Sbk1, Gm28438, mt-Co1, Ptgfr, Mgrn1, Osbpl1a, Pakap, Fsd2, Tars3, Sync

Down-regulated or lower (250):
Kif15, Cenpl, Trip13, Kif17, Tmc6, Spc25, Urah, Hmga1, Zmynd15, Cxadr, Lxn, Gzmb, Smim3, Slc15a3, Tnc, Cotl1, Cenpe, Kif2c, Eme1, Npm1, Txndc17, Tmprss11g, Slc7a8, Ncapd2, Pdcd1,
Aprt, Il17a, Aurka, Ncaph, Pthlh, Il1b, Prc1, Cdkn2a, Sprr2e, Phgdh, Il12b, Kif14, H2ax, Slc25a48, Zwilch, Cdca2, Gsta4, Bcl3, Sprr2i, Tpm3, Bak1, Pif1, Cfl1, Sox9, Prn,
Gipc2, Lmo1, Prss22, Sprr2h, Esd, Nsl1, Npm3, Mgarp, Ddx39a, Pbk, Selenoh, Krt17, Chtf18, Cyp7b1, Cdc20, BC030867, Cd6, Dbf4, Cstb, Ccr1, Apex1, Birc5, Bri3bp, Cxcl16, Ncapg,
Il4ra, Tdh, Il20ra, Anxa1, Cxcl2, Tpx2, Havcr2, Trmt6, Cdca3, Gm8186, 2610524H06Rik, Sox11, Ppia, Plau, Clec7a, Tmsb10, Kif23, Mphosph6, Shcbp1, Kif20b, Kpna2, Kif11, Osm, Serpina3i, Aldh3b3,
Igtp, Saa3, Incenp, Cd14, Nfkbiz, Runx1, Ccdc18, Mcpt2, Ckap2, Syt8, Vmp1, Kif4, Hnrnpa3, Krt14, Cxcr6, Bmal2, Mad2l1, Pfn1, Zfas1, Ccna2, Tkt, Prss16, Ttk, Vrk1, Stfa2l1,
Pum3, Nudt5, Setd4, Sapcd2, Erhrt-ps, Mxd3, Top2a, Akr1b8, Il22, Tnfrsf9, Cxcl10, Tuba1b, Snrpd1, Ltb4r1, Rad51, Depdc1a, Klk6, Samhd1, Ppih, Spag5, Sh3bp2, Cdca8, Tyms, Erh, Ppil1,
Syt16, Arc, Nuf2, Slco2a1, Cenpm, Il24, Stard5, Clec4n, Cxcl9, Tuba1c, Nat8l, Degs2, Parp12, Trim59, Clec2l, Ankk1, S100a8, Tcirg1, Rad54l, Foxm1, Il23a, Bex3, Sostdc1, Nek2, Txn1,
Nfkbid, H2az1, Cdc25b, Defb3, S100a11, Zc3h7a, Rfc5, Kifc1, Gclm, Lpo, Tap1, Tspo, Anp32b, Sprr2j-ps, Ska1, Tacc3, Ranbp1, Actb, Mcpt1, Gtf2f1, Slc2a1, Gm6548, Cenph, Cks1b, Traip,
Ckmt1, Poc1a, Adgrb1, Cdk1, Cdc25c, Cdca5, Sprr2d, Smc4, Esco2, Scart1, Elf3, Pclaf, Kifc5b, Cenpa, Ppan, Bub1b, Ddx41, Sat1, Sprr2f, Dlgap5, Kif22, Aipl1, Mlkl, Knstrn, Clec2e,
Nusap1, Gk, Adm, Gpr132, Actn1, Cenpw, Krt1, Bora, Glt1d1, Nubp2, Mif, Ifi209, Cks2, Slc26a4, Sae1, Trdc, Tk1, Krt5, Cip2a, Bub1, Slc3a2, Ccnb1, Cxcl3, Otulinl, Cep55
